# CPC003 PC3 6H-rg-14620-10.0

Organism: Homo sapiens
Source: Enrichr library LINCS L1000 Chem Pert
Set type: genes differentially expressed after treatment with a drug or compound
Resource: https://clue.io/

Up-regulated or higher (22):
RPA2, KRT5, CLEC1B, AZGP1P1, KLHL20, LAMP2, JMJD7, WWC2, KIF17, PRR16, CRY2, PGAM1, DEFB1, RPS6KB1, ALDOA, ZNF335, ALDH9A1, APOA1, ZNF329, CD80, NSUN7, EPS8L1

Down-regulated or lower (13):
- ADAMTS9 (ADAM metallopeptidase with thrombospondin type 1 motif 9)
- ADRB2 (adrenoceptor beta 2)
- AGO2 (argonaute RISC catalytic component 2)
- ATAD2 (ATPase family AAA domain containing 2)
- CARMIL1 (capping protein regulator and myosin 1 linker 1)
- CCDC92 (coiled-coil domain containing 92)
- DPM2 (dolichyl-phosphate mannosyltransferase subunit 2, regulatory)
- EPB41L3 (erythrocyte membrane protein band 4.1 like 3)
- IFT81 (intraflagellar transport 81)
- LSM14A (LSM14A mRNA processing body assembly factor)
- SLC1A4 (solute carrier family 1 member 4)
- SLC37A4 (solute carrier family 37 member 4)
- ZSCAN18 (zinc finger and SCAN domain containing 18)
